# CPC001 VCAP 6H-aq-ra 741-10.0

Organism: Homo sapiens
Source: Enrichr library LINCS L1000 Chem Pert
Set type: genes differentially expressed after treatment with a drug or compound
Resource: https://clue.io/

Up-regulated or higher (9):
ABHD2, ANK2, ATP2B2, ATXN7L1, BLK, BNC1, BTF3, CENPM, CEP135

Down-regulated or lower (11):
BRD3OS, NRXN2, DMWD, TM9SF1, COMMD8, BAD, PRR14, ARHGAP19, MARS1, LHX1, EPOR
